Set: B4GALT3
Species: Homo sapiens
Database: Harmonizome dataset LINCS L1000 CMAP CRISPR Knockout Consensus Signatures
Description: UDP-Gal:betaGlcNAc beta 1,4- galactosyltransferase, polypeptide 3. This gene is one of seven beta-1,4-galactosyltransferase (beta4GalT) genes. They encode type II membrane-bound glycoproteins that appear to have exclusive specificity for the donor substrate UDP-galactose; all transfer galactose in a beta1,4 linkage to similar acceptor sugars: GlcNAc, Glc, and Xyl. Each beta4GalT has a distinct function in the biosynthesis of different glycoconjugates and saccharide structures. As type II membrane proteins, they have an N-terminal hydrophobic signal sequence that directs the protein to the Golgi apparatus and which then remains uncleaved to function as a transmembrane anchor. By sequence similarity, the beta4GalTs form four groups: beta4GalT1 and beta4GalT2, beta4GalT3 and beta4GalT4, beta4GalT5 and beta4GalT6, and beta4GalT7. This gene encodes an enzyme that may be mainly involved in the synthesis of the first N-acetyllactosamine unit of poly-N-acetyllactosamine chains. Multiple alternatively spliced transcript variants encoding the same protein have been found for this gene. [provided by RefSeq, Dec 2010] (NCBI Entrez Gene Database, 8703)
Link: https://ncbi.nlm.nih.gov/gene/8703
Set type: gene perturbation
Association: gene-gene associations by differential expression of gene A following perturbation of gene B
Measurement: gene expression by L1000 assay

Increased expression (248):
S100P, AGR2, FCER1G, KRT19, LPAR6, ENC1, ITGAE, CYBB, CSTA, MAGEA3, CSGALNACT1, TSPAN7, SRC, GZMA, ADAMDEC1, ACP5, PARM1, CD48, HLA-DQA1, GALC, S100A9, RIN2, MNDA, SKIC8, MAD2L1,
CD9, EVI2A, MRPL48, SMS, KYNU, FXYD3, CEACAM6, SMYD2, TYROBP, CETN2, MAOA, EAPP, STK26, MAPKAPK5, RB1, DOCK4, CCR1, SRGN, CCNB1, TCEAL1, RNASE6, WFDC2, MMP7, S100A8, FCGR2B,
ITGA4, CST3, NQO1, EPCAM, PDSS1, VEGFA, NELL2, MLPH, PIR, CXCL11, CTSH, GPRC5A, ARPP19, SDHAF3, CLEC7A, FPR1, APOBEC3B, ALDH1A2, XK, MSMB, IGSF6, NEBL, TBX2, ACP3, WT1,
SLC44A4, CKS1B, SAT1, GCA, RGS10, NELL1, PRAME, RPS4Y1, TMEM14A, ABCG2, DMBT1, COPS4, SNX10, CCL5, CXCL10, RPA3, CEP15, CLEC4A, CD3D, BCL2A1, RARRES1, DMXL2, PFN2, NFAT5, GSTO1,
TRIM13, PBK, VASP, SATB2, LSM2, LGALS13, STEAP1, COMMD10, HPSE, ST6GALNAC5, HLA-DMB, CD38, GALNT3, DYNC1I1, ENTPD1, TMEM14B, FCGBP, FGL2, CD320, DNAJC12, PLAT, WIF1, DPYD, FBXO21, ZFAND1,
IL7R, YME1L1, CMAHP, FPR3, CNPY3, HMGN4, FGF13, H1-2, ATXN10, GPR65, CDC42, CASP10, PRF1, SLC7A7, DCP2, ZNF124, TGM2, MMP12, SVIL, CD96, PTPN4, CHP1, PLA2G7, ALOX5, PLEKHF2,
NIPSNAP2, SLC11A1, PLCB1, MIOS, ADAM9, C1orf115, CCNB1IP1, TMEM106C, REEP5, SAMSN1, GLUL, FYB1, RFC3, DNAJC15, CD86, MRTFB, NEDD9, MNAT1, SELENBP1, ORC5, HCK, C1QB, GATA6, TCF21, LDOC1,
COMMD8, PTGER4, SPINT2, FCGR2A, ADRA2A, CSRP3, EFHD1, ZNHIT3, MAGEA12, P2RX5, NTS, SUB1, CCR5, CXCL9, CTNNB1, MS4A6A, ASNS, SORD, CYP4B1, THAP12, FCGR3B, ATP2B1, GPX2, GMNN, APOO,
SLC38A6, BID, DLEU1, RBX1, IFIT5, AP1M2, PUDP, LPXN, TMEM126B, CLEC5A, ADSL, COG5, TSPOAP1, TDP2, NFKBIE, UBFD1, TIMM9, HDAC9, DCTPP1, SLC39A8, HHEX, PEX2, TSPAN1, ITGAM, MYCL,
ARHGAP26, GIMAP6, ARF3, RXYLT1, NME4, STC1, SLC24A3, TPD52L1, EEF1E1, S100A12, PDGFRA, C3AR1, VAMP7, ZNF467, CCL8, TOX3, TLR1, PFDN4, CNN1, RSL24D1, IDS, SLC25A15, SPR

Decreased expression (249):
GNAS, MGLL, SERPINB5, SELENOP, CXCL14, AZGP1, TLCD3A, SIRT3, KRT14, SPINK1, MKNK2, TMEM45A, SCGB2A2, KLF6, SERPINE2, AGT, XIC, SDC1, LOX, F3, TUBA4A, ALB, APOB, AHNAK2, ECM1,
ANO1, CTSV, NAP1L4, KLK5, CXCL12, DSG1, MFAP5, NUSAP1, C1R, GPX4, WNK1, CRK, PXDN, FGFR1, BHMT2, EEF1D, UBE2G2, SPRR1B, PLAAT3, CALML5, RRAGC, ZNF589, HSPA1A, EIF5B, CRCT1,
APOA1, GPC3, LIMA1, G0S2, ADM, SNAP25, TCF4, HLA-B, PKP1, CA2, YTHDF1, FADS3, KRT16, PIEZO2, ASPH, KRT1, TUBB2A, SERPINB2, ABHD6, E2F2, CYB5R2, SWAP70, P4HB, SOX11, MEOX2,
SRPX, GSTP1, POLR2D, FABP7, AHSG, ACSL1, COL9A3, AKIRIN1, GAS1, RBM26, LAMB3, EEF1A2, HSPB1, ITGA6, GAL, HSD17B2, FSTL1, TTR, KDSR, GSTA1, EIF3F, TMCC1, KANK1, HECA, INAVA,
APOA2, GARS1, LORICRIN, DSC2, OSBPL2, PLAGL1, ZNF281, KRT2, BIN1, PBX3, TPP1, PELI1, TUBB3, DNAJA3, MET, TUBB4B, U2AF1, ADD3, IFITM3, S100A7, HELLS, PIM1, TSC22D2, DPP4, RTN4,
RUNX1, APOD, EEIG1, LYPD3, FGG, DSC1, SPRR1A, AFP, SFRP1, BMP2, ETFB, FBLN2, ADAMTS5, TFPI2, IL6R, ADIPOQ, PDGFD, PEG10, CDV3, PUF60, CA12, CD81, ZMAT3, KRT6B, CTSA,
ZNF750, DNAJB2, COL17A1, DDX17, SEC62, C3, DDX21, CDA, MDK, SLC2A1, ASS1, ZNF91, RET, KHDRBS3, STK10, CD37, THBS4, SOWAHC, SGCE, STIP1, HLA-G, OAZ1, CTDSPL, CRYAB, ALDH8A1,
TNC, MYO6, H1-0, GATM, LOXL1, SEC61A1, PFKFB3, DSG3, TIMP4, PLIN2, UBXN7, NDUFS7, PAX5, APOC3, SLURP1, SPRR2B, SASH1, GRB10, KRT17, TFG, IFRD2, IGFBP6, LAMP1, PDZK1, AREG,
IL17RB, NEAT1, LGALS4, PPP1R1A, EEF2, GPR87, FBXW7, LPP, KLK7, CD27, ITGBL1, PTBP1, ABLIM1, CRABP2, KRT15, TNFRSF10B, VPS4B, CLTB, MBNL2, SLC43A3, ARG1, MEN1, KRT23, PXDC1, NNMT,
CRYBG1, CEBPA, RRP12, IRS2, REEP1, CDC34, APOH, SRP14, GOLM1, FGB, TOX, DEFB1, CLCA2, EHHADH, VTN, PKD1P1, SLC7A1, ARPC5L, PRDX2, MAEA, ACACB, SERPINB9, FKBP2, PALMD
